Set: CRCGN015_MCF10A_48H:C06
Species: Homo sapiens
Database: Harmonizome dataset Carcinogenome Chemical Perturbation Carcinogenicity Signatures
Description: tranilast 11.11 um perturbation at 48 h in MCF10A (Carcinogenome)
Set type: small molecule perturbation
Association: gene-small molecule perturbation associations by differential expression of gene following small molecule perturbation
Measurement: gene expression by L1000 assay

Increased expression (5):
GSTZ1, RFX5, SESN1, PCM1, CHEK2

Decreased expression (17):
BAG3, ARPP19, MSMO1, PDLIM1, PRSS23, CTNND1, CSRP2, CHAD, MAMLD1, SLC7A9, DOCK4, TCTA, SOAT2, PCYT2, CA3, RFTN1, STARD8
